Organism: Homo sapiens
Source: Enrichr library LINCS L1000 Chem Pert
Set type: genes differentially expressed after treatment with a drug or compound
Resource: https://clue.io/

Up-regulated or higher (65):
ABI2 ADCY3 ADRA1A AKR1C3 ALDH6A1 APMAP ARHGAP12 ARIH2 ASPN ASRGL1 BMP3 CACNA1I CCDC144A CCKBR CFAP68 CHRNA4 COPS7B COPZ2 COX7C CPA2 CRYGB CUL4B CYP39A1 DBH DNAI2
DRP2 ESR1 EVI5 FKBP1A GNAT1 GYG2 HDGFL3 HMGA2 HTRA1 IGFBP1 IL16 INO80B ITGA4 KBTBD11 KCNK15 KDM4A KHSRP KRIT1 LAMB4 LRBA NQO2 NRF1 OPRM1 PLS1 PLSCR2
PRKCI PRPF18 PRR16 PRUNE1 PWP1 RIMS2 RRP1B SLC26A1 SLC29A1 SMARCA4 TAFAZZIN TANK TM4SF1 TMT1A TXNRD1

Down-regulated or lower (40):
GOLPH3, DHRS2, AKTIP, TRIO, SPAG7, OSGIN1, ERGIC3, GP9, ACOX1, GM2A, WDR26, NIPSNAP1, DPT, CELSR3, RHOA, ZNF783, APOE, IDH2, AKR1C1, IDH1, GOLGA1, HSPH1, CLEC11A, DNAH6, PROS1,
ARHGAP1, DNAL4, CRY2, CRTC3, ATXN2L, CIB2, RECK, ARHGAP35, AMOT, TGFBR2, NALF2, COL8A1, CHI3L1, OR10J1, HHEX

Set: CPC006 VCAP 6H-BRD-K35716340-12.0
